Organism: Homo sapiens
Source: BioGRID ORCS
Library: Human CRISPR Library v.1.1 (CRISPRn, knockout, Cas9)
Format: Pool, negative selection
Genes scored: 17995
Analysis: BAGEL
Hit criterion: Score.1 (Bayes Factor) > 0.0
Study: Behan FM (2019), PMID 30971826

Hits (1900):
PLGLB2 H2BC15 ELAC2 TUBGCP6 PRPF4 PMF1 PSMC2 RPS6 PKMYT1 ALG1L1P UBTF ELP5 ATP6V0D1 HCFC1 GTF2A2 NUBP1 RSL1D1 TRAPPC1 GTF2B TUBA1B RRP9 MED4 CCND1 FAU AARS1
XAB2 SPDL1 RINT1 SMG6 RPL8 RPL36 MED17 POP1 MFAP1 CIAO2B PSMG4 CDC7 DDX49 RPL24 DAD1 PFDN1 POLR1F THOC5 WDR75 RBMX TTC27 KANSL2 DDX54 TBL3 PSMB6
PSMB3 PSMB1 PSMA7 PSMA6 PSMA3 PSMA2 PSMA1 PRPF38A PRPF31 PRPF19 PRELID1 PRC1 PPIL1 POLR3A POLR2K POLR2F POLR2C POLR2B POLR2A POLD1 PMPCB PLK4 PLK1 PHF5A PHB2
PCNA PAFAH1B1 ORC6 NUTF2 NUP93 NRAS NPIPA5 NOP58 NOP16 NIP7 SNU13 NCBP2 NARS1 CIAO3 NAA50 MIS12 MED6 MED31 MED20 MED14 MED11 MCM7 MCM2 MARS1 MAD2L1
LYRM4 LSM5 LSM3 LRR1 KIF23 KIF11 IARS1 HSPE1 HSPD1 HSPA9 HMGCS1 H2BC7 H2BC3 GPN2 RACK1 GINS2 GINS1 GGPS1 FAM86B1 ESPL1 ERH EIF6 EIF5A EIF4A3 EIF3F
EIF3B EIF2B2 EIF1AX EEF2 EEF1A1 ECD DYNLRB1 DYNC1I2 DTL DMAP1 DKC1 DHDDS DBR1 DARS1 CTDP1 CSE1L CRNKL1 CPSF3 COPS5 COPB2 COPB1 CLP1 CKAP5 UTP4 CHMP4B
CHEK1 CENPM CENPA CDT1 CDK1 CDC27 CCT6A CCT3 CCNK YJU2 CARS1 SPOUT1 BIRC5 BCL2L2-PABPN1 BANF1 AURKB ARL2 ANAPC10 ALG2 ALG1 ACTR10 ACTL6A ABCE1 ABCB7 TSLIG1
YARS1 XRCC6 WEE1 WDR33 VPS25 UXT UBL5 UBE2I UBA52 TUBGCP4 TUBB TSR2 TSR1 TRNT1 TOP3A TOP2A THOC2 TCP1 TBCB SUPT6H SUPT5H SS18L2 SRSF7 SRSF3 SRSF2
SRP54 SRP19 SPC25 SPC24 SNW1 SNRPG SNRPF SNRPE SNRPD3 SNRPD1 SNRPA1 SNRNP25 SNAPC3 SMU1 SMC1A PRELID3B SF3B5 SF3B3 SF3B6 SF1 SEC61A1 SARS1 SACM1L RUVBL2 RTF2
RRP7A RRM1 RPSA RPS8 RPS7 RPS4X RPS3 RPS29 RPS28 RPS23 RPS21 RPS20 RPS19 RPS18 RPS16 RPS15A RPS15 RPS14 RPS12 RPS11 RPL7A RPL7 RPL5 RPL37A RPL36A
RPL34 RPL32 RPL31 RPL30 RPL3 RPL27A RPL26 RPL23A RPL23 RPL21 RPL19 RPL18A RPL17 RPL15 RPL13 RPL12 RPL11 RPF2 RPA3 RGPD6 RCC1 RBX1 RBBP4 RANGAP1 RAN
RACGAP1 QARS1 PSMD2 EIF4A1 MCL1 GTPBP4 MCM5 TUBG1 PHAX TRMT112 PSMB2 HSPA8 TAF6 XRN2 SUPT16H SNRPD2 ISCU TIMM9 UFD1 ZBTB35 SEC13 EIF3A HAUS7 SF3A3 POLR2G
EXOSC4 MED22 PRPF8 MAK16 GNB1L PNO1 PSMD3 CDK6 RPLP1 UTP6 VCP TTI1 POLR3H NCAPG TUBGCP3 RBM17 ANAPC1 NPAT WDR18 POP5 CNOT3 GEMIN4 LDB1 TPX2 NOL9
ELL EIF3D POLR3B CDC16 RCL1 DHX33 MYBBP1A POLR2D NOP56 LAS1L DHX15 MED30 HAUS1 UBR4 SF3B2 GPKOW NCBP1 MED27 WDR77 VBP1 LSM7 PHB1 SYMPK SKP1 IGBP1
CCT8 MPHOSPH10 DHPS RRN3 PUF60 NRDE2 NUS1 POLA2 WDHD1 RPS5 NEDD1 U2AF2 ZPR1 DDOST WDR25 MCM3AP NUMA1 GABPA IPO13 YEATS4 ELOB RPP38 NUP88 GTF2E1 OGT
NRF1 SRSF11 ATR DDX18 NSL1 BUB3 EXOC3 SRBD1 RPL10A UBE3D AQR SRSF1 NAT10 TICRR DDX5 DDX21 LSM2 TTC1 IMP4 PFDN5 HNRNPL PSMD6 MYC CHCHD4 GRPEL1
GRWD1 POP4 WTAP GTF2E2 MYBL2 KAT8 MDN1 NIFK KARS1 SNAPC4 PPWD1 TANGO6 CHMP2A HJURP ATP6V1A ILF3 VARS1 RPA2 PRMT5 TBP FBXO5 CENPW DHX37 COPS6 PES1
SART3 EFTUD2 AAMP UPF2 PSMD12 SLC7A6OS SAE1 TAF1B EXOSC3 TRAPPC8 UBE2M PSMB4 PSMD11 PDCD7 TUBGCP2 NUP155 PAK1IP1 RRS1 HEATR1 NOB1 DTYMK RPL6 DDX56 ARCN1 CRKL
INTS9 DDX47 ZCCHC9 HNRNPK USP39 U2AF1 RPS27A TRAPPC3 ACTR2 AATF ZNHIT2 MZT1 PCF11 SF3B4 SCFD1 PPP4C GMPPB HNRNPH1 RPLP0 TTC4 CHAF1A NOL6 CEP192 RNPC3 WDR43
NGDN COPZ1 FNTB ACIN1 KIN DCLRE1B PFDN2 EXOSC7 POLR2E FIP1L1 EIF3CL SMC4 PRPF38B PFDN6 CDK9 ZMAT5 ATP6V0C GAK INTS11 PSMC3 SLU7 LUC7L3 YBX1 WDR70 ARIH1
PRIM1 DHX16 POLD3 NOL7 HAUS5 PGAM4 MCM4 RRP12 PPIL4 EIF2B3 SBDS SART1 BNIP1 CDC23 TAF1C NOL8 WDR3 CDC45 ARMC7 EIF2B4 LTO1 NSF PABPN1 FZR1 TONSL
GNL3 RPAIN FNTA ERCC3 USP5 PSMB5 EXOSC2 THG1L MEPCE CDC20 PPIL2 SEH1L FERMT2 CTR9 TAF1 XRCC5 METTL16 EPRS1 PPP1R10 RSL24D1 UTP15 POLR2H SNRNP27 PCBP2 LSG1
RAC1 CCNA2 EXOSC9 BUD13 TARS1 CCT4 LCE1E MOB4 LARS1 EIF2S3 CHAF1B ATXN10 SRPRA GPN1 CSTF3 CENPC POLR3K CDC5L BCAS2 FARSB BYSL COPS2 TSG101 SSU72 TIMM22
ACTR1A PDCD11 TOP1 RIOK2 PSMB7 USPL1 BMS1 CPSF2 NAA20 GOSR2 NOM1 TBCA MED21 EIF2B5 INCENP DCTN3 BRF1 UPF1 GTF3C1 GSPT1 SYF2 LTV1 UBA2 RFC5 SMNDC1
HAUS4 SNRNP70 NEDD8 DDX3X PSMC6 THOC3 TFIP11 PDPK1 GARS1 LSM4 MED28 TUT1 TOPBP1 BRD4 DIMT1 TXNL4B PAM16 VPS28 PMF1-BGLAP TRA2B RNF113A MASTL SDE2 LONP1 RPP14
DUT TTI2 ALDOA THOC7 NUF2 MED12 GLE1 TBC1D3F CDC6 NAPA TSEN2 UTP20 BRF2 UTP25 NOL10 EIF1 RFC2 SHOC2 H3C14 LSM11 RIOK1 SMG5 PRPF40A PDCD5 WDR82
DNAJA3 EIF4G2 DDX20 PRAMEF6 DHX36 HMGCR RFC4 SNF8 RBM14 RBBP6 KPNB1 INTS4 DDB1 LIN52 SDAD1 BRIX1 RPL4 CLSPN EXOSC6 U2SURP ELP1 DONSON RPAP1 NDOR1 ANAPC4
DHX8 GTF2H1 CLNS1A RMP64 TNPO3 HINFP DHX9 CDC123 SUZ12 AURKA CDC37 UTP18 TEX10 SRSF10 INTS5 SPCS2 ZC3H18 TRIAP1 EIF1AD TP53RK POLR2L UTP11 SLC35B1 CTCF EIF3I
MED9 PNN ANKLE2 RPS10 RRM2 RPL27 HTATSF1 SOD2 LCE2A RPL35 ISL1 CCT7 DPH3 FXN CCDC174 PPP1R7 KCMF1 EAPP GTF2A1 CDC73 CCAR1 RPN2 CENPK MCM6 STX18
H2AC14 NOP14 NSA2 NUP85 SNRNP35 RPL18 NIPBL BUD23 IGF1R SNAPC2 RPL14 ELP4 CCDC86 NKAP COPA CRCP HNRNPC DDX27 COPS8 SMC5 RPS2 ZBTB11 PSMA5 SSRP1 PSMC1
RPS19BP1 POLE SPCS3 AFG2B CCT2 POLR3E TIMM10 ISY1 FAM32A NRBP1 CEP295 DOHH POP7 RPL35A CENPN ZCRB1 GINS4 DSN1 NUBP2 RPA1 PWP2 NOC4L SF3A2 PCBP1 ATRIP
RABGGTB TIMELESS NUDT21 HARS1 SNRNP40 WARS1 URI1 TXNRD1 TXNL4A RUVBL1 RPS9 RNMT PSMG3 PPP2R1A POLR1C IMP3 FARSA DDX10 CTNNBL1 RMI1 GOLGA6A ICE1 POLR2M SMC3 GTF3C2
RFC3 H2AC17 GINS3 TOMM22 ELP3 HAUS3 CLASRP NMD3 NOPCHAP1 PDCD2 CINP SKA3 AFG3L2 DDX39B POLR2I DDX51 MAU2 INTS7 SUGP1 MED29 DDX59 EIF4E SYS1 CUL3 EIF2S1
METAP2 CSTF1 WDR12 AGPAT1 NUP205 DNAAF10 TACC3 POLA1 RBM25 CFAP298 POLR3C SGO1 RHEB SOD1 RPF1 SNAPC1 ISG20L2 CCT5 BUD31 ERCC2 HAND2 IRS2 EIF3E RBBP8 CDC40
MTREX CWC22 OIP5 H2BC13 OSGEP TAF7 CHERP MED19 EIF3M COPE PDRG1 MTOR HAUS6 EXOSC8 BANP HSCB DCTN6 BUB1B SAMM50 RAD9A WDR36 DYNC1H1 TPR PELP1 PMPCA
CDK11A DHX38 PSMD14 FCF1 TGS1 UBA1 BUB1 RIC1 ATP6V1B2 DCTN2 YKT6 TRAPPC5 RPS13 RAD17 FDX2 RBM19 NPM1 SRRT NPLOC4 TIMM29 NUP160 ORC1 HSP90B1 ZNF830 EIF4G1
SAP18 RPL13A POLE2 H2BC9 H2BC4 MED10 TIMM23 SRRM1 AKIRIN2 RBBP5 ZNF407 RAE1 NLE1 PPP1R2 NVL USP17L5 SMC2 EFL1 RPP21 THAP1 GTF2F1 VPS53 STT3A PSMD13 TBC1D31
GNL2 TUBA1C ELP2 FURIN TRAPPC2 H3C13 GTF2H2C PSMD1 PSMC4 ORC4 SNRPB INTS2 HAUS8 SMC6 HUWE1 EIF5 PRMT1 CENPE NUP133 RPS24 CENPL NSRP1 DNAJC17 GBF1 SBNO1
CHMP6 SNAPC5 ANAPC5 PIK3CA EBNA1BP2 ATP6V1D OSTC CHORDC1 PRDM10 NAA38 PPP1CB GTF2H4 ATL2 INO80 TRRAP NCAPG2 PPP1R12A RPL38 MRGBP GABPB1 CDC26 HNRNPU TXN UBAP1 LETM1
MSTO1 CPSF1 LSM10 EIF3J DDX24 SPRTN ATP5F1D NOP53 NOC2L MED18 RTCB SF3B1 NELFCD PCID2 MAX CDC42 RHOQ YAE1 BOP1 SHQ1 RRP1 DHRSX RNGTT HAUS2 RPL7L1
KRR1 KNL1 MCMBP NUDC TMEM258 SRFBP1 TUBGCP5 PSMA4 PARVB CEP55 TRAPPC11 EIF3C ARFRP1 DBF4 POLR3F SFPQ IMMT ZC3H8 MED26 USP37 ATP6V1C1 INTS3 SKA1 ATP6V1E1 DR1
SLC39A7 CTU1 OSBP DDX41 TELO2 ALG11 AHCTF1 SMG1 RFT1 DCTN5 SRSF6 RASA4 POLR1A NCDN CCDC59 ATP2A2 POLR1B NDUFAB1 SEC61G IPO11 NHP2 ANLN RBM33 MED24 PABPC1
SNRPC ZNF335 TSEN34 CENPI YTHDC1 CIT ARGLU1 ETF1 PFDN4 HBS1L TAF10 TOMM40 ELOC CPSF6 UTP14A GPS1 PPP1R11 TADA2B IPO7 RNF103-CHMP3 KRTAP5-6 NOL12 DDX23 RPLP2 SAP30BP
PSMD7 TINF2 RPN1 UBB ABCF1 NAA25 GUK1 TTF2 CEBPZ GFER GEMIN8 GGTLC2 E4F1 ZNF207 ECT2 CCNH PREB CDIN1 KRTAP4-11 RTF1 MCRS1 CWF19L2 DHFR2 SLC9B1 MMS22L
ORC5 POLD2 SMARCB1 MTBP ALG14 COP1 RPP30 LAGE3 TRMT5 H2AC16 TIMM44 DDX52 MAD2L2 PRPF6 GEMIN5 POMP VPS18 METTL14 SGF29 HYOU1 SNRNP200 SIN3A NFYB ABT1 USP36
MED16 YY1 CEP85 RAMAC KRTAP5-10 ACO2 GEMIN6 KIF20A DDX11 ZC3H13 PPAN AFG2A TBCD COPS4 TERF1 GNL3L PPP2R3C H2BC6 SENP6 RPAP3 NUP214 WBP11 RBMXL1 CDAN1 TAF1D
CWC25 TAF12 PPA1 ZWINT SNRNP48 ADAR THOC1 ATP5F1A SRCAP LCE1F STAG1 ACTR8 ATAD5 SF3A1 RARS1 TUBE1 NUP107 H3-4 RNF20 TMA16 SON NELFA CENPT CHMP7 RPL22
RBM48 EIF2S2 SEM1 DHFR ALYREF NUFIP1 EXOSC1 URB1 ATP5F1C PRAMEF5 WDR5 MAD2L1BP RRP15 TEDC1 SPICE1 BCCIP MCM3 NAA10 PISD NFS1 DGCR8 NAA15 SASS6 SKA2 SLC25A3
PPP1R8 RAD1 NDC80 ZNF574 ATP5MG XPO1 TIPIN ERVW-1 ERCC6-PGBD3 ZNHIT3 MCM10 RBM15 ACTR6 CMTR1 ESS2 STIL KIF14 TMEM183A MED7 PAF1 RBM42 CXXC1 NDUFB3 ANAPC2 GPN3
PRPF18 BTAF1 ILF2 CCNC RNPS1 THAP5 ZRSR2 NUCLEOLIN CIAPIN1 RABL2A TAF1A ACTR3 SMARCE1 DPAGT1 RPP40 DDX6 CSK VIRMA EXOC2 PNISR MMS19 F8A3 LAMTOR3 INTS1 H2AC4
WDR55 KIF18A EXOSC5 ZFX NELFB NUP62 CDK7 TTK RRAGC ITGAV POTEM RPTOR 729574 RMP24 GOLT1B WDR24 CEP135 NOP10 VDAC1 RABGGTA SETD1A LENG1 URB2 BORA KRTAP9-4
DNTTIP2 KDM5C RPS25 H2AB3 WDR46 VRK1 NCAPD3 YPEL5 CTU2 LLPH DIDO1 KAT2A WDR74 FSAF1 RHBDF1 NELFE AIRIM CACTIN NDE1 ZC3H4 RBM22 ZNF217 NCAPD2 RPAP2 SRP72
HNRNPM PRPF3 MIS18BP1 ZNHIT6 DNAJC9 TYMS VPS13D EAF1 YTHDF2 H2BC11 RANBP2 CHMP3 RBM10 AIFM1 DDX46 PTTG1 INTS8 ESF1 TRAIP COPS3 KRTAP10-4 RBSN UQCRH ATP5PO USP10
CDIPT ATP2B1 EEF1B2 STAG2 ACTG1 CCNB1 CEP120 CDK12 ASH2L KRTAP4-2 KTI12 THRAP3 BRD8 ANAPC15 GGTLC1 LMNB1 PRAC1 GEMIN7 RTRAF RBMX2 IL9R RBM8A DROSHA RAD51 PWP1
CEP350 DDA1 SMARCA4 WAPL MED1 UBE2D3 NUP43 USP32 URM1 CRCT1 GTF3C3 GTF3A PHF12 TDP2 C1D MRPL34 LCE2C AGAP6 COXFA4 ZNG1C RFC1 COX17 EIF5AL1 ZNG1A SPDYE1
LCE2D TPI1 SLC25A38 REV3L NCAPH EIF3K SUGT1 PRP4K TRAPPC13 SLBP ASCC3 TBCE DNM2 EHMT2 PTBP1 C8orf33 DIS3 KRTAP5-11 NKAPD1 EGR2 PLRG1 DDX55 KANSL1 EEF1G PTK2
PCNT NUDT4 PPP1R15B LSM6 HGS WNK1 NPHP3 EMC3 KRTAP5-1 PIK3C3 PGAM1 UTP3 LCE1A H2BC8 MRTO4 MRPL46 ZNHIT1 PZP KAT5 BRI3 H2AC20 DPY30 CNOT9 VPS16 H2AC6
LAMTOR1 HSPA5 UQCRFS1 CDCA8 H3C11 NDUFA13 POT1 USP8 SRP68 TTF1 COX7B RBM39 LIN9 NACA ZRANB2 EIF1AY ATP6V0B ICE2 ZW10 SNUPN PNPT1 HAPSTR1 CLEC18C H3C8 ZNF143
VEZT FBXW11 SNAPIN PELO ZNF236 SRPRB POTEG H2AZ1 SINHCAF PA2G4 DCTN1 PSMD8 ORC3 H2AC18 LENG8 SFSWAP AK6 KIF4A PPRC1 RPL10 TMEM167A PAXBP1 PIK3R4 NDC1 GTF2F2
NECTIN4 ANAPC11 TBCC VPS54 ZBTB17 FBXL19 CBLL1 SUPV3L1 MRE11 RTTN NAPG ITGB5 NBAS OTOP1 HUS1 OTUD5 EXOC1 NDUFV1 ALG13 GPATCH1 CMC1 FKBP1A SKIC8 AKR1C2 ELP6
KDM2A EIF5B SURF6 SSB COPG1 SPCS1 GATAD1 AFF4 VHL NDUFS1 DDTL SSX2 H2BC18 NOC3L SOX30 MAP1LC3B SRP14 ELK1 SKP2 ILK TRAF2 ING3 CCDC144NL LANCL3 UQCR11
NDUFA9 IARS2 H2AJ TIMM13 CUL2 UBE2S NOLC1 FAM86C1P KRTAP21-1 DUXA ELOA TAF6L TMA7 RGPD2 LIN54 SLC25A5 MED8 NFYC NDUFA8 FCGR1BP ZNF492 KLHL27 AK4 CIMAP3 EP400
BCAP29 PPIE CDCA5 SDHC PPP4R2 NISCH KRTAP5-8 KRTAP4-7 WDR59 ARF4 POGZ SSX4 TFB2M RER1 WDR83 RPE65 CPSF4 METAP1 NUP54 ZNF212 RAB1A VPS52 SUDS3 HMGB3 SMG7
MRPS5 CENATAC NDUFB7 CHCHD3 MED25 CTC1 NDUFS5 YJU2B RICTOR MT1E STRAP NDUFB9 MED23 TAF2 DCUN1D1 TUBA3D TGFBRAP1 JAM2 NDUFA5 MIOS MICOS10 ZFR ARPC2 PCM1 COX20
SEC61B DAP3 TCF4 H2BC17 RAD21 FBL H2AC15 VMP1 DRD5 CKAP2L SLC25A41 CSNK2B PRPF39 OTUD6B NFYA MIB1 NUP98 ELAVL1 RRP36 POLR1D REM1 SNRPA ACOT2 MRPL36 NSUN4
FTSJ3 AVPR1A CPAP LMNA FRG2C EXOC5 AKR1B15 FMC1-LUC7L2 TAF5 KRT8 ELF2 BMP8B DCLK2 CHTF8 TPRKB ALDH9A1 LUC7L2 MAGED4 WRAP73 SCARF1 VPS37A APRT COX19 SAP130 RBM18
BARD1 RHOXF2B LIMS3 KRTAP5-5 IK HPCAL1 C9orf78 ADAMTS17 BET1 MNAT1 EEF2KMT CD3D HYPK UBA3 CELSR2 CSNK1A1 SPRR2G INS MED15 FOXK1 SRP9 LAMB4 MTFMT VPS45 H2AC12
DEXI ATP5PF HMGA1 ENY2 SFTA2 ZBTB2 NFE2L3 LCE2B KIAA2013 NSMCE3 MRPL28 TUBG2 KRTAP12-4 DSCR4 CNPY2 MYO1G BTF3 TSC22D2 MYSM1 DHCR24 CFAP20 CROCC TRIM61 RTEL1 CHMP5
UBQLN4 NOTCH2NLA PCDHGA1 TBL1XR1 RSPH9 LRRC39 DNAJC8 SREK1 MTPAP PKP4 PRDX2 EXOC7 AMY2A EIF3L PRKRA SUPT4H1 INTS10 IDH3A ZNF593 WAC HRK DYRK1B NFRKB NDUFA11 OLA1
IGLON5 UQCRC1 PGGT1B SELENOH BACC1 PRR13 INTS6 POM121C UBE2N MST1 BAZ1B RILP CAND1 DET1 UBR5 TRMT6 ATP6V1G1 USE1 EHMT1 SH3BP5L CIAO2A MYL12A EIF4B ATP6V1H UBA6
MRPL45 PDCL UQCRC2 HMCN1 XRN1 POMZP3 SMAD6 TUBB2B ATP5MF PTMS RAP1B PRR12 UVRAG CYP4B1 SMIM3 VEZF1 COX6A1 PPP1R14B KAT6A MSH2 TRIM49D1 SPANXA2 CD300C HDAC3 FCGR1A
RRAGA NDUFB10 SUCLA2 ITM2B CIAO1 ARL4A COX6B1 PNMA6A KRTAP19-6 PSG5 TSEN54 PGAP6 GOT2 TARDBP SKAP2 TCP11X2 ADGRG4 MALL SSX5 MMGT1 KCNJ3 NUP153 ADCK2 RNF168 ZMYND8
CEP152 BRI3BP ZNF486 MAGEA12 FAM133B KRTAP4-6 HNRNPA1L2 DENR POU5F1 MRPS10 H2BC21 DDX1 TCERG1 GLTP PPAT BRD7 HMGCLL1 MLLT3 CABCOCO1 CENPQ KDM1A ATP5F1B CDC25A EXOC8 C5orf15
PAG1 PCYT1A POLRMT MFN2 GEN1 THAP11 H2BC5 SREK1IP1 ISY1-RAB43 UQCRQ KRT86 CENPH CHD4 LTF NCF1 INO80B MRPS14 IFITM3 PCDHGC3 SKIC2 MAGEA2 NCAPH2 BAK1 C2orf68 CCNL1
MPRIP BMF MYO1H NCKAP1 ZNF320 RERE CITED4 XRCC4 ARID2 VCY POTEE TRMT10C RB1CC1 AK2 MRPL37 DICER1 CADM4 MS4A7 AP2M1 FABP5 RBM12 KAT7 BCAR1 DGCR6 UBE2D4
PCSK9 SLC39A10 TREM2 OSTF1 WARS2 PPP4R3A PRCC LIMS1 BCL2L1 ZNF431 TPSAB1 MAST2 PTTG2 CHTF18 NDUFA2 CENPP ARF6 EXOSC10 TMC8 COQ10B PUM2 HOXD13 HSPE1-MOB4 TRIP13 NRDC

Screen: Cell-essential genes in SK-N-AS
Genes with a Scaled Bayesian Factor (BF) greater than 0 were identified as fitness genes (hits) for this cell line in this CRISPR screen. The modified BAGEL analysis computed gene-level BFs by the sgRNAs by averaging them instead of summing them. A 5% FDR threshold was used.
Cells: SK-N-AS (Neuroblastoma Cell Line)
Setup: Timecourse, 14 Days
Phenotype: cell proliferation
